Ergometrine
Homo sapiens, Enrichr library LINCS L1000 Chem Pert Consensus Sigs

Set type: genes differentially expressed after treatment with a drug or compound
Resource: https://maayanlab.cloud/sigcom-lincs/#/Download

Up-regulated or higher (242):
CD99, ITGAV, CPB1, ACSBG1, ENPP2, MKNK1, CNTN1, IMPDH2, TCTA, CD34, PLVAP, MSL1, TMEM230, HPGD, DLK1, SELENOP, ITPA, COL6A2, UGT2B28, SNRPB, CTSC, RMDN1, ARHGAP15, GPX2, DCK,
ISLR, UBR7, HSPA8, MUC16, ID3, EFCAB11, FST, SRSF5, PNN, PLP1, FAM107A, IFIT2, DDOST, PDSS1, JADE2, RGS4, SNX5, HCLS1, BTK, DNTT, SORL1, EEF1D, HMGB3, ALDH5A1, MT1HL1,
SLC25A14, SEMA4C, PAQR6, ADA, HSD11B1, MNAT1, SLC46A3, MT1H, SLC43A3, HELLS, MGP, ERGIC2, ESD, UTP14A, PEBP1, RGS10, APEX1, CAD, F13A1, IKBKE, FGL1, OBSL1, IKZF1, SEC31B, EPN2,
LACTB2, OXTR, CSF1R, SMARCD2, NEDD4, ACSS3, LAIR1, TPSAB1, NOTCH3, SERPING1, VRK1, FUT9, TCEAL1, PLTP, TSPAN7, PSMF1, MT1X, FCGRT, MEIS1, DICER1, SASH3, CD79A, ACTA2, NOTCH1, ABCG2,
HOPX, CD37, PFN2, RHOH, GINS1, AMIGO2, ELOVL1, CCN2, EIF5, NR2F6, BAG2, CLPX, HEATR1, HNRNPA2B1, GTF2H3, BOP1, TUBB6, AURKB, PLK1, IL17RA, MTUS1, HNRNPM, CPNE3, MRPL15, KRT7,
CCNC, UPK1B, NFATC3, NUDT9, RFC5, CSRP1, IL1RAP, TCL1A, IRX5, SFTPB, IFITM2, SPHK1, NMB, ARHGEF6, ETNPPL, SKP2, CHEK1, HAUS4, MST1, MOAP1, CDC123, GINS2, EIF2S3, ZNF706, TNFAIP3,
AQP4, TASP1, PGGHG, CTSZ, TARDBP, BCL6, TSPAN8, THOC1, SERHL2, RRS1, BST2, REEP5, PPIB, ELN, KRT18, CDH1, IFITM3, AKAP12, CCN1, SH3TC1, PRDX1, MYO5C, SNRPA1, ARHGDIB, ZNF721,
CHGB, F3, FGA, CD9, RBP1, MXRA8, CDCA4, CDC20, INSR, SLC39A4, SLC18A2, ANPEP, IFI16, SMARCE1, ACD, IPO7, IFITM1, AFP, DAPK1, OXA1L, LAMP5, MCCC2, U2AF1, RSL1D1, ASCL1,
FAHD2A, PLEKHB1, MAGEA12, PAN2, DKK1, FGB, RAD54B, TAGLN, TNFRSF4, TMEM135, ENOPH1, TPSB2, MT1G, DHRS2, TIMM9, LAMC2, FZD6, KRT19, PLCXD1, MAT2A, BAALC, RNASET2, GSTM5, RPS4Y1, CHEK2,
GRK5, EIF3H, CALCA, GATC, COA7, SERPINF1, LMO3, TTR, PUF60, PECR, RPP38, AMDHD2, DEFB1, SLC26A2, MT2A, MAGED1, TACSTD2

Down-regulated or lower (246):
ABCC3, ABCC4, ACBD3, ACSL1, ADAM8, ADRM1, AGTR1, ANXA1, ANXA10, ANXA3, ARNT2, ASNS, ASS1, ATP11B, ATP8A1, ATXN1, AZGP1, BASP1, BRD2, BUD31, CA2, CADPS2, CALML5, CAPN2, CAST,
CCDC86, CCND2, CCP110, CD36, CD38, CD52, CD58, CDC34, CDC42EP3, CDK14, CDKN1A, CEACAM5, CEACAM6, CEACAM8, CEBPB, CENPU, CFB, CHAC1, CHST2, CKAP4, CLC, CLCN3, CLU, CNIH4, COL11A1,
COLEC12, COX7B, COXFA4, CRISP3, CRYM, CTSA, CXADR, CXCL11, CXCL12, CXCL9, CYFIP2, CYP1B1, CYP51A1, CYTIP, DAXX, DCTN4, DDIT3, DDIT4, DEFA4, DEGS1, DES, DIPK1A, DNAJB1, DNAJB9, DOK5,
DPYD, DUOX2, EAPP, EEF1A2, ELOB, ENPP4, EPB41L1, F5, FAM117A, FAM149A, FAM162A, FBXW2, FCER1A, FCN1, FGFR3, FGR, FHL1, FHOD3, FKBP4, FMO5, FOXF1, FOXF2, FSTL1, FTH1, GALNT10,
GALNT11, GDF15, GOLM1, GREM1, HBB, HCFC1R1, HERPUD1, HK2, HLA-B, HMG20B, HMOX1, HSPA1A, IDO1, IER5, IFRD1, IFT57, IGSF3, ITGA2B, ITGAE, ITGAM, JCHAIN, KCNK3, KLF4, KLHDC10, LCN2,
LEPR, LGALS4, LIMCH1, LRRC31, LXN, LY75, MAF, MAFB, MAP7, MET, MGLL, MITF, MKRN1, MLLT3, MOCOS, MPPED2, MRPS2, MTRR, MXI1, NDUFA6, NELL2, NFE2L3, NKX3-1, NMU, NOTCH2,
NPAS2, NQO2, NUAK1, NUP58, NVL, NXN, OLFM1, OLFM4, ORC1, PAK1, PARP8, PDP1, PDZK1IP1, PFKM, PHLDA2, PIEZO2, PIP5K1B, PLAT, PLEKHA5, PLXNC1, PPM1H, PPP1R15A, PPP1R26, PPP1R3C, PPP2R5E,
PRG2, PRKAR2B, PSAT1, PSMB7, PSTPIP2, PTPRD, PTPRO, PUS7, PYCARD, PYGL, QPCT, RAI2, RCN1, REEP1, RETREG1, RHOBTB1, RNASE2, RTN1, RTN2, S100A12, S100A6, S100A7, S100A9, S100P, SEL1L3,
SERPINB6, SERPINE2, SGK1, SLC1A1, SLC30A1, SLC39A8, SLC44A4, SLC4A2, SLC7A5, SLURP1, SMARCA1, SORBS2, SPATS2, SPINK5, SRGN, STOM, STX1A, SUCO, TADA3, TBC1D8, TBPL1, TCN1, TENT5C, TFF1, TGFBI,
TIGAR, TIPARP, TMC5, TMEM268, TMSB15A, TNIK, TOX3, TRIB3, TSPO, TXN, UQCRQ, VCAN, VNN1, WDTC1, WFDC1, WNT5A, YPEL5, ZBTB18, ZDHHC11, ZNF394, ZNF586
